Organism: Homo sapiens
Source: Enrichr library LINCS L1000 Chem Pert
Set type: genes differentially expressed after treatment with a drug or compound
Resource: https://clue.io/

Up-regulated or higher (171):
GRID2, ABCA1, CALCRL, STX1A, ELP4, ARG2, DPM2, HNRNPA3, FRS2, RAD50, CD4, HCRT, GET3, NOP14-AS1, SPIDR, PTGDR, TLCD3A, IQGAP1, AP3B1, KIF15, DYRK2, EPOR, SORBS3, TALDO1, CD46,
DAPK1, CREB1, COLGALT2, HBS1L, WWC2, ADCYAP1, BCL7C, CARD8, CEP72, BAX, CPNE6, FOSL2, PAGR1, SLC17A7, CD27, CAPG, AMZ2, NOTCH1, VWA7, EIF3B, NFIB, PPP6R1, DNAJC22, H1-10, ITIH4,
PATJ, BRMS1, VAPB, BIRC2, TCP10L3, EGFR, GNAI3, LHCGR, AAK1, POU3F2, ADSL, ARHGAP33, PPFIBP2, APPBP2, FGFR4, NRXN2, TCP11L1, DDX52, GPER1, ETV2, CYP2E1, DHRS12, CAPN10, GZMH, CDC42BPA,
TGM2, ACOX3, CLU, ITPR1, ARMC6, C2CD2L, CLDND1, PNP, TEAD3, ACAA2, HES1, ABCC3, DCAF11, C2CD5, COL1A1, AURKA, DPT, FAM182B, HTR2C, ZXDC, DENND5B, ABCA6, ABCA5, CCND2, CASP6,
CDC45, ENTPD4, COL18A1, SPACA9, TASL, CFH, HTR5A, RHOV, OGFRL1, PPIA, MEAK7, RASGRF1, EI24, HEXB, LIMCH1, FAM174C, TAF1A, BHLHE40, APOE, NEU2, AICDA, CEP68, KLHL20, CEP76, COPZ2,
ENDOU, GHR, HTR3A, CNPPD1, AMDHD2, ABI2, CLEC10A, GTF2H3, CRH, FAM90A1, CAMK2B, AASS, B3GALT4, TANC2, CRCT1, APBB2, CNOT1, ALG12, CHCHD7, CRISP1, EEF1D, CDC14A, RAB3GAP2, DLEC1, CCR9,
IGFBP1, FAM53B, LMAN2L, APOBEC3A, CCKAR, ATP6V0A2, CMA1, COPZ1, HRH3, MIA2, DNAJC6, CYP4F11, BAP1, REEP4, COCH, ENSA, CCKBR, AMACR, C11orf71, PKP3, HEMK1

Down-regulated or lower (61):
ACTR2, ADGRE3, ADK, ALX3, ANKHD1, ARHGAP15, ARHGAP25, ARPC5, ATP2A3, ATP6V1D, B3GNT1, BAHCC1, BRAP, CCDC15, CD82, CDK6, CEMP1, CFLAR, CISD1, CLIC3, CMKLR1, CNDP2, COL6A1, COPB2, CTTN,
CYLD, CYP2A7P1, DMAC2L, EPHA3, FNBP1, GCNT1, GIP, GMIP, GNPDA1, GPR161, GZMB, HLA-DRA, HNRNPDL, IARS2, IGF2R, JMJD6, KLHL21, LPGAT1, MACF1, MAU2, MTCL1, NUSAP1, OPLAH, PRR15L, PSMB10,
SATB1, SESN1, TCERG1, TOP2A, TRAPPC6A, TSPAN3, ZMIZ1, ZNF10, ZNF79, ZNF839, ZNHIT6

Set: CPC014 MCF7 6H-BRD-K83972459-10.0
